Organism: Homo sapiens
Source: Harmonizome dataset LINCS L1000 CMAP Signatures of Differentially Expressed Genes for Small Molecules
Set type: small molecule perturbation
Association: gene-small molecule associations by differential expression of gene following small molecule perturbation
Measurement: gene expression by L1000 assay

Increased expression (86):
- DACH1 (dachshund family transcription factor 1)
- GOLT1B (golgi transport 1B)
- CEACAM6 (CEA cell adhesion molecule 6)
- CARS1 (cysteinyl-tRNA synthetase 1)
- SEC24D (SEC24 homolog D, COPII component)
- UCHL1 (ubiquitin C-terminal hydrolase L1)
- ACBD3 (acyl-CoA binding domain containing 3)
- SLC7A11 (solute carrier family 7 member 11)
- CD55 (CD55 molecule (Cromer blood group))
- RRBP1 (ribosome binding protein 1)
- HSPA13 (heat shock protein family A (Hsp70) member 13)
- DDIT4 (DNA damage inducible transcript 4)
- TSPAN13 (tetraspanin 13)
- SLC1A4 (solute carrier family 1 member 4)
- TXNDC9 (thioredoxin domain containing 9)
- SUCO (SUN domain containing ossification factor)
- STC2 (stanniocalcin 2)
- GFPT1 (glutamine--fructose-6-phosphate transaminase 1)
- CDK2AP2 (cyclin dependent kinase 2 associated protein 2)
- CD163 (CD163 molecule)
- TMEM45A (transmembrane protein 45A)
- RIOK3 (RIO kinase 3)
- ATF4 (activating transcription factor 4)
- AIM2 (absent in melanoma 2)
- EMP1 (epithelial membrane protein 1)
- CBS (cystathionine beta-synthase)
- PCK2 (phosphoenolpyruvate carboxykinase 2, mitochondrial)
- KDELR2 (KDEL endoplasmic reticulum protein retention receptor 2)
- COPB1 (coat protein complex I subunit beta 1)
- SRP72 (signal recognition particle 72)
- COPA (coat protein complex I subunit alpha)
- ASNS (asparagine synthetase (glutamine-hydrolyzing))
- UFM1 (ubiquitin fold modifier 1)
- TARS1 (threonyl-tRNA synthetase 1)
- ICAM3 (intercellular adhesion molecule 3)
- PLTP (phospholipid transfer protein)
- CHIC2 (cysteine rich hydrophobic domain 2)
- PDCD4 (programmed cell death 4)
- ARHGEF2 (Rho/Rac guanine nucleotide exchange factor 2)
- EPRS1 (glutamyl-prolyl-tRNA synthetase 1)
- GARS1 (glycyl-tRNA synthetase 1)
- TRIB3 (tribbles pseudokinase 3)
- UAP1 (UDP-N-acetylglucosamine pyrophosphorylase 1)
- DNAJB9 (DnaJ heat shock protein family (Hsp40) member B9)
- GORASP2 (golgi reassembly stacking protein 2)
- HYOU1 (hypoxia up-regulated 1)
- MTHFD2 (methylenetetrahydrofolate dehydrogenase (NADP+ dependent) 2, methenyltetrahydrofolate cyclohydrolase)
- ATF3 (activating transcription factor 3)
- PHGDH (phosphoglycerate dehydrogenase)
- MYO10 (myosin X)
- TWF2 (twinfilin actin binding protein 2)
- CD9 (CD9 molecule)
- WIPI1 (WD repeat domain, phosphoinositide interacting 1)
- P4HB (prolyl 4-hydroxylase subunit beta)
- CCL18 (C-C motif chemokine ligand 18)
- RCN1 (reticulocalbin 1)
- FKBP14 (FKBP prolyl isomerase 14)
- VIM (vimentin)
- BET1 (Bet1 golgi vesicular membrane trafficking protein)
- ARFIP2 (ARF interacting protein 2)
- TBL2 (transducin beta like 2)
- SLC7A1 (solute carrier family 7 member 1)
- KDELR3 (KDEL endoplasmic reticulum protein retention receptor 3)
- SPRR2B (small proline rich protein 2B)
- CCNE2 (cyclin E2)
- IL6ST (interleukin 6 cytokine family signal transducer)
- MYDGF (myeloid derived growth factor)
- NUCB2 (nucleobindin 2)
- SNX11 (sorting nexin 11)
- EIF4EBP1 (eukaryotic translation initiation factor 4E binding protein 1)
- HERPUD1 (homocysteine inducible ER protein with ubiquitin like domain 1)
- RNMT (RNA guanine-7 methyltransferase)
- SNHG32 (small nucleolar RNA host gene 32)
- CEBPG (CCAAT enhancer binding protein gamma)
- ARF4 (ARF GTPase 4)
- SERP1 (stress associated endoplasmic reticulum protein 1)
- SEC24A (SEC24 homolog A, COPII component)
- ANXA5 (annexin A5)
- EGR1 (early growth response 1)
- FKBP11 (FKBP prolyl isomerase 11)
- GRB10 (growth factor receptor bound protein 10)
- RPS6KA2 (ribosomal protein S6 kinase A2)
- DDIT3 (DNA damage inducible transcript 3)
- KDM4B (lysine demethylase 4B)
- SERPINE1 (serpin family E member 1)
- AARS1 (alanyl-tRNA synthetase 1)

Decreased expression (36):
1060P11.3 BCL11A CD99 CKS2 CPE CRYAB DIPK1A DMD GJA1 H2AX HSP90AA1 HSPA8 HSPB8 IKZF1 IRF8 ITM2A JUN KPNA2 LGALS3BP LOC100505650 MAP3K5 MMP7 MSMB MYBPC1 P3H2
PLK1 POSTN PRKCB PRUNE2 PTGER4 RANBP1 SORL1 TARP TMEM158 TPM1 VCAN

Gene list: BRD-K68336408_-666_HEPG2_6.0_h_10.0_um
